MYC KNOCKIN MOUSE GSE39443 CREEDSID GENE 1847
Mus musculus, Enrichr library TF Perturbations Followed by Expression

Study: GSE39443
Set type: genes differentially expressed after knockdown, knockout, mutation or overexpression of the named gene
Resource: http://www.ncbi.nlm.nih.gov/geo/

Up-regulated or higher (323):
Cox6a1, Ndufs6, Tufm, Hspa8, Snrnp25, Prmt1, Zxda, G3bp1, Ecsit, Strap, Stip1, Polr2j, Rangap1, Ssr2, Psma5, Tubb4b, H2az1, Fkbp4, Irf4, Serbp1, Cox6b1, Npm3, Cfp, Cdk5rap3, Nudc,
Psmb2, Tbca, Aldoa, Polr2l, Rpl13a, Rps27l, Mrto4, Ptpre, Pgls, Ebi3, Ybx1, Atp5mf, Rps26, Pdap1, Heatr1, Snapc4, Il4i1, mt-Atp6, H2ac21, Rpl36al, Rpl36a, Ddx11, Slc25a5, Ipo4, Mrpl38, Snrpd2,
Rps14, H2bc11, Ly6d, Lars1, Ssr4, Mrpl36, Gpx1, C1qbp, Cdca7, Cdv3, Uqcr11, Ndufa12, Rpl18, Eno1, Rrp12, Hspe1, Prelid3b, Atp5mg, Npm1, Hspd1, Mrps24, Rpl7a, Ifi30, Eif5a, Ndufa7,
Farsb, Mrpl17, Txnl4a, Dctpp1, Elob, Rpl23, Batf, Rps27a, Nop58, Septin11, Nup85, Rpl10a, Psmb3, Cops9, Cct4, Rpl31, Gart, Snrpd1, Rpl35, Polr2f, Gtf2f2, Sf3b5, Psma7, Atp5po, Rps8,
Gtpbp4, Rps25, Krtcap2, Chchd1, Snhg12, Rpl29, Nmt1, Sec61g, Rplp2, Rpl26, Eif4a3, Rps21, Mrps17, Rpl3, Psmb1, Snrpf, Ndufaf4, Rps19, Srm, Rpl38, Rcl1, Ddx21, Hypk, Gspt1, Siva1,
Noc2l, Alyref, Rps6, Rpl28, Sem1, Eif3l, Mif, Srsf9, Uqcrh, Sfxn1, Trap1, Tpi1, H2ac15, Hat1, Nup62, Snx11, Rrp15, Aprt, Ivns1abp, Exosc2, Atp13a1, Pfn1, Atox1, Imp3, Rps10,
Psme1, Mrpl23, Erh, Cstb, Rpl37, Gar1, Pop5, Rpl41, Hspa9, Morf4l2, Ndufb8, Bola3, H2ac13, Eif3i, Rpl24, Hsp90b1, Cct3, Ctps1, Nhp2, Ppan, Rpl27a, Rpl12, Psmb4, Pomp, H2bc9,
Trim28, Ldha, Ubl5, Atp5f1c, Mrpl28, Hjurp, Tuba1b, Uqcr10, Bola2, Rpl32, Ranbp1, Nup205, Ccdc86, Dpagt1, Mrps7, Plac8, Eef1d, Rpl9, Rplp1, Hirip3, Ubap2, Klhdc2, Ndufs7, Tomm7, Cd40,
Icam1, Pno1, Noc4l, Mrpl42, Rpl27, Psmb6, Eif1, Ndufab1, Rps15, Coxfa4, Hdgf, Gfer, Rpl34, Etf1, Hnrnpc, Ccnd2, Rps9, Prdx1, Uqcc2, Psme3, Sumo2, Rps16, Ppia, Tagln2, Eif4h,
Cd83, Rps5, Taf10, Rps7, Ssrp1, Mak16, Rps4x, Fzr1, Dynll1, Znrd2, Cyba, Rps29, Cox5a, Naca, Nme1, Pfdn2, Naa10, Rps13, Mien1, Rps2, Bag1, Ndufv2, Rsl1d1, Psma2, Mrps34,
Impdh2, Pprc1, Grm6, Atp5f1b, Cct6a, Psmd1, mt-Co2, Alad, Lamp1, Psma4, Prpf19, Hsp90ab1, Nedd8, Timm8b, Tbrg4, Gars1, Iscu, Snrpd3, Rangrf, Slpi, Atp5mc2, H2ac11, Ppa1, Rps3, Eif3g,
Eef1b2, Atp1a1, Rps11, Hnrnpab, Atp5mc3, Polr1e, Nme2, Hsph1, Phb2, Ppid, Eif3d, Phf5a, MT-CYB, Snrpb, Exosc7, Eef1g, B2m, Mrpl12, Got2, Cct8, Ndufa10, Rps12, Park7, Aurkaip1, Rrp1b,
Atad3a, Mrps12, Mfsd2a, Banf1, Bhlhe40, Zpr1, Rpn2, Ndufa9, Nfkbid, Eif4a1, Hint1, Btf3, Srsf2, Eif4g1, Aimp2, Cetn3, H2ac12, Irgm1, Rpl39, Odc1, Trmt61a, P4hb

Down-regulated or lower (223):
Abca3 Abca7 Abi3 Acss1 Aicda Aip Akap13 Aldh2 Anxa2 Ap1b1 Apobec1 Apoe Arel1 Arhgap17 Arhgap4 Arhgap45 Arhgef1 Arhgef3 Atg101 Atosa Atp2a3 Atp6ap1 Bcl6 Bcl7a Bicral
Blk Blvrb Btg1 Btk Btla C2cd2l Cacna1h Calm3 Card11 Cd19 Cd2 Cd22 Cd37 Cd52 Cd72 Cd74 Cd79b Cd81 Cenps Chrnb1 Chst3 Ciita Commd4 Coro1a Cotl1
Cpm Csk Csnk1g2 Csrnp1 Csrp2 Ctse Cxcr4 Cytip Ddx17 Dennd3 Dgkd Dnajc7 Dnmt1 Dok3 Dusp2 Eeig1 Eif3f Eif4a2 Ell3 Erp29 Fam76b Fcho1 Fchsd2 Fcmr Fcrla
Fth1 Gga2 Ggnbp2 Glg1 Gmip Gna13 Gnai2 Grk2 Gtpbp2 H2ac20 H2ac7 H2ax Hdac7 Herpud1 Hmces Hvcn1 Icam2 Id2 Ifi27 Irag2 Irf2 Itpr3 Jakmip1 Jpt1 Klf2
Klhl6 Kmt2a Laptm5 Lbh Lbr Ldb1 Lmo2 Lmo4 Lpxn Lrp10 Ly6e Lypla2 Maf1 Man2b1 Map4k2 Mark2 Mbd4 Mcl1 Mif4gd Mknk2 mt-Nd4 Mtch1 Mtf2 Mtmr14 Mxd4
Myl4 Mzb1 Ndufa13 Cnp Nrm Nuak2 Nup210 Osbpl9 Pafah1b3 Phlda1 Pip4k2a Plcg2 Pld4 Plekha2 Plekhg2 Pold1 Pon2 Pou2af1 Pou2f2 Ppp1r18 Prkacb Prkcd Prkd2 Prr13 Prr14
Prr33 Psmd4 Ptp4a2 Ptpn6 Puf60 Rasa1 Rbm5 Rcsd1 Retreg1 Rgcc Rgl2 Rnf6 Rnpepl1 Rpa1 Rsph1 S1pr2 Samd9l Samhd1 Sash3 Scimp Serinc3 Sesn1 Shisa5 Sirt7 Rfc1
Slc38a2 Slc4a7 Lat2 Slx4 Smagp Smarcd2 Smim14 Snx2 Snx8 Sorl1 Srpk3 Srr St6gal1 Stk4 Stk40 Stt3b Stxbp2 Sugp2 Syvn1 Tap2 Tbc1d10c Tlk1 Tmbim6 Tmem184b Tmem200b
Tmem234 Tmsb10 Tmsb4x Tpd52 Tpm4 Trio Trpv2 Txnip Uba7 Ubb Uba52 Ublcp1 Unc93b1 Vpreb3 Was Wbp1l Wbp2 Xist Yeats4 Ypel3 Zbtb20 Zcchc7 Zfp36l1
